Organism: Chlorocebus sabaeus
Source: BioGRID ORCS
Library: Toronto Knockout version 3 (TKOv3) (CRISPRn, knockout, Cas9)
Format: Pool, positive selection
Genes scored: 18051
Analysis: BAGEL
Hit criterion: Score.1 (Bayes Factor) > 5.0 AND Score.2 (FDR) < 0.05
Study: Chan K (2022), PMID 36597481

Hits (1641):
PRMT5, SNRPD2, BANF1, SSU72, PPP6C, DOLK, GEMIN7, PCBP1, TXNL4A, EIF3E, RPL12, GRB2, CENATAC, QRSL1, WDR43, CTDNEP1, YARS1, SNRPA1, POLR2H, PSMB7, UBL5, VARS1, FBL, RUVBL1, CDK1,
LAS1L, RPS14, RBM17, C7orf55-LUC7L2, RCL1, HINFP, POLR3H, GET1, PSMA4, RPE, TOMM22, VHL, THOC7, ATP6V1B2, RPL36, PSMC3, NGDN, PITRM1, IMP3, DBR1, TEFM, HSD17B10, LSM3, TRAPPC1, DDX23,
MYC, STRAP, MRPS16, BTAF1, SMU1, NAA25, PARN, WDR74, PREB, GAR1, RNPS1, TRAIP, TAF11, MED14, AKIRIN2, MRP63, PRIM1, POLR3K, TMX2, PSMA2, NUDC, NUDT21, SRP19, 103222872, SF1,
PAXIP1, MARS2, BUB1B, GMPS, CDC73, TOP2A, RAN, UTP11L, CENPM, C14orf80, PPP1CB, POLR2G, RPP21, CWC22, PSMA5, DPAGT1, HSCB, PRPF4, RPL10A, MEAF6, TPT1, CCND1, RFC5, CCND3, PPP2R4,
TUBB, CDC20, GNB2L1, CDCA8, POLD3, SACM1L, DNAAF10, EIF3B, PCNA, SKIC8, IMP4, UXT, RPL4, C16orf72, SERBP1, ZBTB11, COPS6, RPLP2, CTCF, PHF12, EMC1, PRPF31, SYS1, MED30, ACTR2,
TPR, ELOB, ANAPC11, RPP25L, RPS6KB1, AFG2A, WDR5, RFC3, TIMM17A, RNF40, FTSJ3, NVL, COA6, PFN1, SART3, SNRNP200, RPL38, PRPF38B, CTU2, PSMB4, C16orf80, PSMC6, SEPHS1, POLR2L, SNW1,
WBSCR16, MRPL14, TCP1, AASDHPPT, NSMCE1, EIF3I, NUF2, CIAO1, THOC3, SNRPD1, CNOT3, LOC103249063, PSMD14, TOP1, RPF1, UTP6, IBA57, AAMP, GMPPB, INTS11, SAP18, ESPL1, NHP2, AIFM1, AFG3L2,
LRR1, MRPL38, ACTL6A, POLE3, NLE1, SRSF11, SMC4, CDIPT, CCT4, PELO, FNTB, POLR3A, HSPA5, NEDD1, CDC6, BPTF, CDC42, PPP1R8, UBTF, MAD2L2, UTP15, NARS2, MOCS3, VMP1, TBCA,
MRPL39, SKA3, DDI2, MRPS14, NACA, UPF2, ACTR5, WRAP53, YY1, INTS5, OGT, RBBP6, MED26, PSMC5, DNAJC9, CCT6A, RCC1, NELFA, CDK6, EEF1G, THOC2, SMARCA5, ATP6V0C, NDNL2, SBDS,
FAM32A, CCNA2, RAE1, DPY30, PNN, PTPMT1, SKA1, LONP1, CCT8, FAU, PAICS, VPS29, CDC7, PRMT1, TRAPPC3, DIS3, HNRNPK, PSMB1, SHQ1, PPP4C, GUK1, GEMIN5, INTS8, EXOSC4, NCAPG,
GTF2E2, DDX24, KIF23, POLR3B, ELP5, ROMO1, HDAC3, TAF8, CCAR1, SETD1A, ATP6V1A, EIF3G, PDSS2, URM1, RPL14, RBBP5, EGFR, UGP2, LIN52, RTCB, ETF1, ZNF622, SAP30BP, UTP3, POLR2F,
MDM2, ACTR10, ALG2, TRMT61A, COX7C, RBM25, ARPC4, EIF3D, SRSF1, ILF2, PARS2, GPN3, ELP2, CTPS1, MED18, POC1A, MRPL37, EIF1AX, RRM1, SUPT4H1, CTR9, MED10, PSMA6, RIOK2, NKX2-2,
EIF3A, HMGCS1, DNM1L, KTI12, HAUS3, WBP11, POLE2, SMNDC1, WDR77, CDS2, MCM5, EIF4G1, CSNK2B, PSMD11, SUGT1, PCBP2, HMGCR, RNF20, RTF1, WAC, LOC103247084, LSM5, GNL3, EXOSC5, CHMP4B,
MOB4, POLR2D, THOC1, RAD9A, PPP2CA, GFPT1, CIAPIN1, TOP3A, PSMD2, MCTS1, NUP93, NAA10, WDR82, SDHA, MCM6, MED25, MRPL45, WDR3, TPX2, PSMA7, TBCB, RBM39, MTHFD1, DDX21, PSMA1,
TBC1D10B, ABCE1, COPS5, RPL8, NOL6, SARNP, INTS9, NAA20, PPM1D, TINF2, PRPF38A, C11orf57, MIS18A, TAF13, EPRS1, MRPL51, HEMK2, NCKAP1, LIAS, BRAP, RPLP0, DDX5, MCM3AP, GARS1, KIF11,
SF3A1, CSTF3, MRPL13, NINL, RPS19, MAT2A, GTF3C4, DHX15, RNGTT, DHX33, TIMM50, CIRH1A, SMG5, PRPF3, COPB2, RPL11, PSMD6, RPL31, RPS15A, DNAJA3, CHORDC1, COPG1, MAD1L1, SF3B3, VPS35,
PLK4, PMEPA1, PKM, RPS3, EXOSC6, UBA1, COQ4, ATL2, SDHB, NAF1, PRPF19, AP2M1, EXOSC3, NHEJ1, CDC37, CCNE1, EFTUD1, HAUS5, RPL7A, IPO9, LCMT1, MRPL28, BUB3, MRPS11, INTS2,
MPHOSPH10, TBC1D28, IPO7, RPS9, ERBB2, RANGAP1, POLR3C, IPO13, EIF1AD, RPIA, C21orf59, RPL18, GGPS1, SMC1A, EIF2B1, ISG20L2, MRPS21, INO80C, TLK2, PUF60, METTL16, DAD1, RBM22, RPS2, DDX59,
NOP56, NAA35, NUPL1, DCTN3, NUTF2, SNRPB, POLR1B, ARMC7, ATP1A1, PRPF39, EXOSC1, RPL30, GNL2, PFDN2, MRPL18, AARS1, BRF1, TIPRL, HAUS4, EEF2, CCT2, DDX10, TUBD1, TERF2, EXOSC7,
SINHCAF, PABPC1, WDR1, PSMD1, BAP1, SCAP, FARSA, ARHGEF7, PAX8, METAP1, ELOF1, DUT, LSM10, OXSM, YKT6, MTREX, ITGAV, ELP1, LOC103231469, KANSL2, RPUSD4, RPSA, DDX3X, GTF3C5, CDC23,
SRSF7, RPL13, GTF3C3, RPA3, NOP16, DCTN5, ATP2A2, RPS18, KPNB1, NFRKB, ZNF259, EIF2S1, PMVK, PMPCA, LOC103241654, ATP6V1D, MARS1, HNRNPU, HAUS6, MCM4, ELP4, CENPC, DDX54, CFDP1, EIF2B5,
TTC27, SREK1, DRAP1, FDXR, XRN1, KANSL3, MMS19, CGREF1, C3orf38, CUL2, BUD31, POLR1A, ZMAT2, TAF6, PSMC2, DPH5, POLR1C, PRCC, DHX37, COPZ1, RBBP4, AURKAIP1, CDK11A, PET112, OIP5,
RPL3, CDK2, PPP6R3, CLNS1A, ARL2, HTATSF1, CFL1, DYNLRB1, DYNC1I2, FARS2, TARDBP, ZNF830, MEPCE, XRCC5, YEATS4, EIF2S3, POLR2I, PWP1, RPP30, SUDS3, SRPR, EGLN1, EIF4A3, POLR2C, DKC1,
DARS1, TSEN54, NCBP2, NUP98, NHLRC2, POLR1H, SPDL1, LSM6, CENPN, OSBP, NELFCD, CCDC43, TRAPPC4, EIF3H, TMEM161B, DIMT1, GTF2H1, HSPA14, ATP6V1G1, NOP9, PDCD11, NDRG3, EXOC3, TOE1, DDX42,
C10orf2, ZBTB14, HIRA, VCP, PSMC1, TRNAU1AP, TADA2A, GTF2H4, IPO11, MCAT, RAD17, WEE1, CSNK1A1, CUL1, EIF5B, CEBPZ, WDR33, ZNHIT3, DLST, DNM2, NELFB, NR2C2AP, NOB1, ZCCHC9, ING3,
PDSS1, EWSR1, NME6, PPP2R3C, RAD51, IMPDH2, FKBPL, RPL23, NT5C3A, U2SURP, PAGR1, MTG2, CSTF2, RPTOR, C12orf49, DHX9, QARS1, XRN2, EIF3F, MEGF11, CTDP1, TBP, SRF, XPO1, RPS25,
SRRM1, TIMELESS, INTS14, CCT5, DNAJC11, GET3, MRPL53, UROD, ANAPC4, TSEN2, GFM2, ZMYND10, OSTC, ARGLU1, CENPI, PRPF8, PIH1D1, CHCHD4, U2AF2, QRICH1, SKP1, RABGGTA, ERH, MED6, DGCR8,
BUD23, SLC35B1, PSMD13, MZT1, NFYC, RPL35, TXNL4B, CDAN1, NIPBL, PELP1, NAT10, SH3GL1, ASB10, YAP1, MED15, ERCC2, PIK3C3, GAREM, CTC1, GINS2, NOLC1, LSM12, MAU2, DDX39B, DET1,
TTI1, DCAF13, C12orf45, NFS1, TOMM70A, SS18L2, IPO5, PDCD5, PRPF40A, TAF5, C1orf27, RPN1, NSFL1C, CENPP, COX15, SETD2, PKMYT1, GOSR2, TFDP1, GPI, TTI2, CDK9, NAPA, NPAT, PNISR,
PDPK1, TUBE1, POLR2B, CTDSPL2, DDX41, PAF1, COX5A, RPF2, DMAP1, DOHH, THOC5, TSR1, ZCRB1, SGOL2, ABCB8, NCAPH2, MICALL2, MCM2, KAT5, SSRP1, GATC, ZC3H4, TUT1, ZNF337, EIF6,
NAA30, SMARCD3, ZMAT5, DBF4, SCAF4, SBNO1, MRPS27, DDX49, TAFAZZIN, KAT8, C2CD3, LOC103230584, RPS8, NXF1, E2F3, EXOSC9, EEF1A1, PES1, BYSL, TFPT, CIAO2B, DLD, ZNF786, GPKOW, HBS1L,
ACACA, CENPF, TLX2, DDX6, FASTKD5, UQCC2, MYL7, RRM2, RPS23, MKI67IP, RPS3A, KIN, GNB1L, RPS13, FBRS, XPO5, CHMP5, DDX28, MRRF, MRPL42, VMA22, NOL12, DPH1, BCS1L, FEN1,
PSMG3, TFB1M, LSG1, MOGS, ZFR, NPLOC4, RBM48, USP39, PPRC1, RPP40, HSPA9, NUS1, ERCC3, ELP3, TONSL, MIPEP, POLE, MED8, SNUPN, POLR1E, PTPN11, NIP7, EIF2AK4, RBX1, GCN1L1,
PCF11, LOC103228813, RPA2, SLC7A6OS, CHEK1, FDX2, SKIC2, SF3B4, IGBP1, SDE2, METTL1, HNF1B, NRDE2, TLN1, ATP5PO, REV3L, GNPNAT1, LSM11, UBA52, EEFSEC, PFDN6, SRP72, RPL27A, ESS2, MRPL48,
MAGEC1, FBXO5, LINGO1, INO80B, INCENP, ENY2, WDR75, THAP4, MBTPS1, SDHC, INO80, ARFRP1, DCPS, MNAT1, KCTD10, CDC27, MED19, HYOU1, SNRPA, UTP18, ATP6V1C1, LOC103233318, MAD2L1, SF3B2, FLII,
CHMP2A, ANKRD52, NSMCE4A, RPL35A, ACTR3, ADSL, KIAA0020, ARF4, MFN2, SLC39A7, CHERP, VMA21, USB1, ILK, TRRAP, EXOSC8, UMPS, KARS1, CABLES1, NARS1, TIMM10, XRCC6, COPS2, SUPT6H, TRA2B,
NOL11, GTF2A2, AFG2B, POP1, RAB5C, C19orf52, ANAPC2, C1orf74, RNMTL1, ALKBH8, NEDD8, NCAPD2, TAF7, SUPT16H, TUFM, UBE4B, RBM19, NDUFS2, GINS3, MCRS1, CLASRP, TUBGCP4, GTF2F2, PHAX, TOMM40,
EIF2B3, PRC1, UFL1, USP34, NARG2, ANAPC5, ATIC, DHX8, SMG7, TSR2, RPS5, PSMD7, MRPS34, CSTF1, FBXL19, MED7, SRP68, ZNHIT6, DAZAP1, GPN1, TEX10, GTF2A1, CCT3, MIS18BP1, CIAO3,
UTP23, FAF2, HSF1, RGL4, RAC1, SF3B1, RPN2, CHAF1B, WDR46, RPS11, ASNS, WASL, TARS1, DDX56, KLF16, C7orf26, DNMT1, POLG, NDUFA6, ZNF574, CNOT2, SYMPK, BRK1, PGK1, C18orf21,
PHB1, NDOR1, PFAS, CDC5L, CCNK, CDT1, SRRT, NDUFAB1, MCMBP, U2AF1, SAP130, PSMB3, H2AFZ, GTF2B, TCOF1, SOS1, NDE1, PCID2, ADRM1, USP42, CLP1, KRR1, RUVBL2, PNO1, OR4D1,
SMARCD2, LIG4, INTS4, CCDC12, SLAIN2, EXOSC2, PSMA3, AP2S1, MRPL34, VPS13D, ECT2, PSMD8, ABCB7, RFK, CENPH, PSMD4, CLASP1, COPA, CDC16, SEC63, FZD9, NOSIP, MAK16, RALGAPB, GNB2,
ZNRD2, BAZ1B, RSAD1, WDR36, SPCS2, PARP1, MRPL24, CYB5R4, SF3A3, NDUFB1, TUBG1, TRUB2, TFAP4, CEP57, CIP2A, FAM229B, FIS1, PSKH2, RFT1, NDUFB6, NOC3L, LSM7, MED28, STAG2, CDK12,
NSMCE2, TTC4, KRI1, RPS4X, INTS10, DDX55, TEN1, C11orf30, VIRMA, KAT2A, PPP2R1A, WDHD1, C19orf53, NUDCD3, TMEM258, LTV1, HGS, NUP54, VPS72, PPP1R18, TRMT112, GLTP, RFC1, SKA2, USP10,
ARIH1, BUB1, SMARCA4, COPS3, TIMM44, TRIB1, EXOC4, PKN2, UIMC1, RPS16, TXN2, RBM18, XRCC4, NOP58, MSTO1, HRSP12, TBCE, HUS1, SEH1L, ILF3, TOMM20, ITGB3, UFSP2, TTC1, TLCD1,
GLRX5, SIN3A, CNN2, TXN, ZNF777, GTF3C2, NSD1, IK, FASTK, USP8, EIF3J, GTF2H3, LDHB, FIP1L1, WDR18, CAPRIN1, MPLKIP, GNL1, LIN54, UNC50, ADAM11, RRP8, NUBP2, SMEK1, VPS25,
NR2F2, PCYT1A, ABCD1, SHC1, DHX16, ECD, RPL34, CRLF3, AKAP1, PWP2, NFYB, PCNP, ELL, UNCX, DPPA4, HADHA, TSG101, GBF1, CHMP6, LUC7L3, MZT2B, RAD50, EIF4ENIF1, NRF1, LTO1,
LOC103220903, INTS13, CDC40, VPS52, SLC22A31, KRAS, GJC1, SZRD1, USP38, TBL3, TRNT1, IGLL1, COQ6, NOP14, DHDDS, SRSF3, CRCP, CHAMP1, UNC45A, UQCC1, HEATR1, RPS21, CDC26, SMARCB1, TSLIG1,
SSR3, DHPS, TAF4B, DCAF7, FANCC, RMI1, UBE2I, NUBP1, CENPW, P2RX2, CPSF2, MCM3, MASTL, CENPA, DDX18, INTS3, LOC103246453, UBR5, MBTPS2, EEF1E1, ZBTB17, L3MBTL1, LETM2, GID8, RPL28,
TIMM13, GPN2, PRMT7, TUBB8, UCHL5, PPP1R16A, GEMIN6, PKDCC, CENPK, HUWE1, ZNF407, COIL, ARHGEF4, KIF14, ANKRD17, LSM2, CPAP, RPRD2, NRAS, ATP6V1F, SMG1, UQCRFS1, ATRX, BRPF1, ZC3H18,
SAMM50, DNAJB6, VBP1, MRPL27, RAD21, TTF1, HSBP1, ZRANB2, FASTKD4, DAP3, WARS2, SUGP1, RARA, NOC2L, TP53BP2, PPIL2, MRPS18B, NSL1, NUP50, ATP6V1H, SEC61B, UBA2, CLPP, LAGE3, SPCS3,
ERAL1, HNF4G, COPS8, ALK, PAFAH1B1, RNF113A, RACGAP1, MIB1, GAK, GFER, PAK1IP1, C1QBP, DDX46, WTAP, MAPT, SLU7, TICRR, SMARCE1, BIRC5, HOXA3, NUP153, STX18, NFATC4, SEC61A1, LAMTOR4,
NDUFS5, SHOC2, PGM3, SNRPF, PPIL4, TRIT1, PTBP1, UPF1, PDRG1, SNRPE, RRP36, KANSL1, UBE2C, MED21, ERBB3, TFIP11, OSGEP, CCDC86, ACTR6, PHF5A, TUSC2, WWTR1, NAPB, TIPIN, MRPL15,
NOP53, C19orf40, ALG10B, DSN1, SNRNP27, RAF1, SASS6, GIGYF2, GABPB1, MVD, DCTN2, DNTTIP2, USP35, SLMO2, FAM133B, GLE1, CTU1, ALYREF, YTHDC1, CEP135, PGD, RRP1, ASCC2, MRTO4, MRPS6,
SLC35B2, MLST8, B3GAT3, MDM4, TAF1C, SMC5, DUSP14, NOL9, EIF4E, ZNF207, METAP2, YAE1, PRKAG2, DERPC, PAXBP1, NOC4L, UBFD1, NDUFS8, RNASEH2A, DYNLL1, NCAPH, RAB11FIP5, GLRX3, RPL32, KIF15,
GPS1, PLB1, POT1, PPIE, VPS37D, TBCC, TANGO6, IPMK, GEMIN2, FOSL1, DNA2, CEP152, DDX20, MED11, TPRA1, BOD1L1, NHP2L1, LIG3, RRN3, C15orf41, COX5B, HS3ST1, PARD6B, OXCT2, LOC119627361,
HACE1, NADK2, DRC4, PPP1R7, EXOC1, OGG1, NMNAT2, ALG13, COMMD4, DPH6, ALG1, PPME1, XRCC1, BCAS2, MED1, KIF2C, DONSON, SFSWAP, PRRC2B, EIF4A2, GPX4, GADD45GIP1, NKAP, C20orf96, ENTPD2,
VARS2, MTCL2, CPSF6, USP5, PRRC2C, ISCA2, EIF3M, CAPZB, PPP2R2A, KLHDC8A, KRIT1, FDPS, NMT1, BCAS3, BRF2, ANKRD39, POLR1G, GCK, OTUD3, IGF2BP1, UTP14A, PTPRZ1, ALG8, EMC7, FAM110A,
SARS1, ACO2, SRP9, PNKP, ZFC3H1, SSR2, HOXA13, SSR1, ENTPD6, ADCY3, PSMB5, FKBP8, IARS1, HEXIM1, SLC25A3, TRIM7, RHOT1, CHD4, RGS11, CSRP2BP, MNX1, TACC3, HLA-B, CMTR1, RPL37,
NRBP1, GTPBP4, TMEM190, VPS16, NAA40, PRKRIP1, ATAD1, FBF1, RRP12, RFFL, ODC1, AGAP3, GPATCH1, SP2, PDCD7, VEZF1, RFC4, BZW1, MON1A, DNLZ, IL12RB1, ACTG1, RBBP8, CENPB, PTCD2,
EMC4, URB1, ZFYVE20, CHPF2, ST3GAL3, TRMT6, FOXD1, GTPBP10, PHB2, SNRNP70, SF3A2, WARS1, KIF22, STK35, NAE1, TMEM129, RAD51C, ANKRD49, OSBPL7, PTGFRN, SNF8, TRAPPC11, TFRC, HARS2, AURKB,
POLD2, PSMD12, ORC6, PMPCB, RPL5, SLC31A1, KCTD21, SRSF10, SYT11, YJU2, CRKL, MED29, DHODH, WDR4, NOL7, ZNF629, CTNNBL1, SP4, RINL, COASY, VANGL2, PPHLN1, PTK2, DPH3, TRIP6,
ATP1B3, MED9, YRDC, ANKLE2, KDM2A, EN2, MRPL10, PPP1R11, GNB3, GPR88, MEST, UBE2S, CHRAC1, COG5, GON4L, THG1L, NOTUM, GRIN3B, POMP, FBXO41, NYAP1, SMCR8, ZC3H3, TAS2R30, LSM4,
FBXL5, SNAPC2, UBTD2, TMEM18, IRF2BP2, PLEKHG6, LHB, G6PD, ATP6V0D1, IDH3A, PYROXD1, EXT1, NRL, SMC3, PTCD3, MDN1, BICD2, RPL15, PDCL, DCTN4, HNRNPH1, FPGS, GPR61, NOVA2, NPEPPS,
EIF4H, EIF2B4, RRAGA, ZP3, SSB, TUBGCP3, UQCRC1, TUBGCP2, MRPS9, RBM14, ZBTB24, MED20, MRPL16, OGDH, GLCCI1, MRPS23, HSP90AB1, PYCR2, TPM4, KAT7, RRP9, SLURP1, KIAA1875, ATP5PB, HNRNPAB,
SPACA3, SFTPB, ANAPC7, MATCAP1, PET100, PDAP1, VPS45, FLT4, SLC25A33, PCDP1, KCMF1, ADAT2, ATP5MK, FBXL12, EHBP1, PRR15, OR1L6, CARS1, CCNH, NOL8, CYC1, RREB1, MED17, MFAP1, NEIL1,
PSTK, CCDC174, NDUFB8, MAX, GAST, PPP4R2, MED4, CASQ2, MIMS1, TAF9B, TPST2, POP5, RNASEK, AKT1S1, SPTAN1, FGR

Screen: Cell-essential genes in Vero-E6|VERO C1008
A genome-wide CRISPR knockout screen was performed to identify context-essential genes within a cell line and core essential genes across five cell lines. African green monkey Vero-E6 cells were screened using a human Toronto Knockout version 3 (TKOv3) library with 56% of the library mapping with perfect homology to 15, 935 loci in the Vero-E6 genome.
Cells: Vero-E6|VERO C1008 (African green monkey kidney cell line)
Setup: Timecourse, 15 Doublings
Phenotype: cell proliferation
